Organism: Homo sapiens
Source: CM4AI KOLF21J CRISPRi Gene Perturbation Atlas, Harmonizome

Up-regulated genes (219):
ACTR3C, ADAM2, ADAM7, ADGRA1, AKNAD1, ALOX5AP, AMER2, AQP7, ARSH, ASAH1, ATP1A4, BOLA2B, BRS3, C11orf91, C16orf86, C18orf63, C8G, CABP4, CALM1, CAPSL, CATSPERZ, CBLN3, CCDC195, CCDC70, CENPC,
CES5A, CHIT1, CHRM4, CHRNB3, CHRND, CLDN16, CLDN2, CLEC18A, CLUL1, CNGB1, COA5, COMP, CPA4, CPHXL, CST4, CSTL1, CTSK, CYP4F12, DAAM2, DLX2, DMRT3, DNAJC19, DNMT3L, DPEP2, DRC11,
DRC2, DRC7, DSPP, EGR3, EIF2S3B, EPN3, FAM161B, FAM90A26, FBXL8, FBXW10, FH, FLRT1, FMOD, FNDC11, FSCN2, FUT3, GAL3ST2, GDF10, GDPD4, GJB3, GLT6D1, GLYATL1B, GOLGA8N, GPR78, GPR85,
GRM2, GRXCR1, GUCY1A2, GYPB, H3-5, HAPLN2, HCRT, HDAC4, HEATR9, HES3, HNRNPA1L3, HNRNPF, HSDL1, HSPB9, HYAL4, IFITM5, IGIP, IL18R1, IL1R2, IMPG1, IMPG2, IQCJ, IRF8, IRGM, ISL2,
ITGA8, ITPKA, KCNN1, KLK2, LGALS7B, LOC124901872, LSG1, LSP1, LST1, LTF, LZTR1, MAGEA2, MAGEA3, MAGEC3, MAL, MELK, MFSD8, MMRN1, MNX1, MPIG6B, MROH5, MRPL45, MS4A7, MYOCOS, MZB1,
NBAS, NBPF8, NIPAL4, NKAPL, NR0B1, NRAP, NUGGC, NUPR1, OCM2, OR2A5, OR9A2, OTC, P2RX6, P2RY1, PCDHA7, PCDHB6, PCDHGA3, PDE6C, PGM5, PHACTR3, PHF24, PKD2L1, PNLIP, POU4F3, PRAG1,
PRDM13, PSKH2, PTH2, PXT1, RAB44, RASA4B, RGL1, RGS8, RIIAD1, RMDN2, RNASE11, RNASE9, RNF39, RPL30, RPS15, RSPH3, SAMD11, SH2D1B, SH3BP5, SH3TC1, SIX6, SLAMF1, SLC4A4, SLC5A7, SMOC1,
SMYD1, SP4, SPDYC, SPEM1, SPHKAP, SPINK9, STX11, SULT1B1, TAS2R1, TBATA, TCAP, TCF21, TERB2, TEX13B, TEX13C, TGM5, THSD8, TLR8, TMA7B, TMEM119, TMEM185B, TMEM252, TMEM39B, TMOD4, TNNI2,
TOMM20L, TRAT1, TRIM7, TUBD1, UBE2G2, UBE2U, UGT2B4, UROD, VCX3A, VPS37C, VTN, WDR64, ZBED6, ZCCHC2, ZFTRAF1, ZNF302, ZNF705A, ZPLD1, ZYX

Silenced gene: KCMF1
